Organism: Homo sapiens
Source: Enrichr library LINCS L1000 Chem Pert
Set type: genes differentially expressed after treatment with a drug or compound
Resource: https://clue.io/

Up-regulated or higher (38):
ABCA8 MAL HOXC6 SOCS2 TCN1 PLA2G2A SERPINF1 NRN1 TGFBR2 DCN TUBB2A KLK10 SERPINA5 SELENOP SLC3A1 PCSK1N F12 TACSTD2 PALMD CCL20 COL6A2 NLGN4X CXCL14 SLPI PRR7
ZNF274 LUM GRB14 MSX1 TXNIP COCH SPAG4 RGS2 STAB1 DNASE1L3 F2RL1 TM9SF3 PTGDS

Down-regulated or lower (24):
ADAM9, CCL4, CXCL10, EFR3A, FGB, FTH1, GALNT7, HLA-DRA, HOPX, INHBA, ITM2A, KRT18, KRT7, LRP4, PODXL, POSTN, SCGB2A2, SKP1, SPOCK1, SULF1, TNFSF4, VCAN, YTHDF1, ZMAT3

Gene list: LJP008 MCF7 24H-GSK-J4-0.04
